# Zeb2 Bergmann Glial Cerebellar GSE84098 1

Organism: Mus musculus
Source: Enrichr library RNAseq Automatic GEO Signatures Mouse
Set type: genes differentially expressed between conditions of a GEO RNA-seq study

Up-regulated or higher (250):
2310022B05Rik, AC149090.1, Ackr4, Adap1, Adgre1, Agr3, Akap5, Aldoc, Amn, Ang, Anxa6, Arg1, Arhgef28, Arsb, Astn1, Bcan, Bdkrb2, Bend5, Bhlhe40, Bmp7, C1qa, C2cd2l, Ca14, Ca2, Cacna2d3,
Cadm2, Calr, Carmil1, Ccdc141, Ccdc80, Ccdc88c, Ccl21d, Cd109, Cdhr1, Cdkn1a, Cdo1, Chrdl1, Chst1, Chst11, Chst2, Clxn, Cnmd, Colgalt2, Cox6b2, Cplx2, Cpq, Crisp1, Crispld1, Crlf2, Csf1r,
Ctsc, Ctsh, Cuedc1, Cxcl14, Cybrd1, Cyp1b1, Cyp4b1, Daam2, Ddhd1, Hrh2, Dok5, Echdc2, Eif2s3x, Eif3s6-ps4, Enho, Ephx1, Exoc3l4, Eya1, Fads2, Fam234b, Fblim1, Fgfbp3, Fgfr3, Fmo1, Fndc1,
Fos, Gabbr2, Gabra2, Gad2, Galnt10, Gata3, Gatm, Gbx2, Rgs16, Gja1, Gjb2, Gm13136, Gm266, Gm26992, Gm28438, Gm3724, Gm8276, Gmpr, Gpc1, Gpc6, Gpr179, Gpr37, Gria3, Grid1, Grin3a,
Grm7, Grm8, Hey2, Hpgds, Hs3st1, Hs3st3a1, Hs3st3b1, Hs6st1, Hspa4l, Hspa5, Igfbp2, Itprid2, Kank4, Kcng2, Kcnh3, Kcnj16, Kcnn4, Kdm5c, Kdm6a, Kif19a, Kif1a, Kif26b, Klhl5, Lamc1, Lgr6,
LHFP, Lingo2, Lrfn5, Lyrm9, Masp1, Mchr1, Mdfic, Meltf, Mfsd2a, Mgat4a, Mmp9, Msx3, Mt2, Mybpc1, Myh8, Nalf1, Ncan, Nefm, Neurl1a, Nlgn1, Nlrp5-ps, Nmnat2, Npffr1, Npl, Npnt,
Nrp2, Nrxn1, Nt5dc3, Ntrk3, Olig1, Olig2, Oplah, Pak6, Pakap, Paqr8, Pax8, Pcdha12, Pcdhb11, Pcdhb12, Pcdhb16, Pcdhb17, Pde1b, Per1, Phyhipl, Pitpnc1, Pla2g7, Plat, Plcd4, Plk5, Plpp3,
Pls1, Pmaip1, Ppp1r3c, Ppp1r3e, Prm1, Prnp, Prokr2, Prom1, Prrx2, Ptgds, Ptges, Ptgs1, Ptn, Ptpru, Rab11fip1, Rab11fip4, Rap1gap, Rasd2, Rassf10, Reps2, Rgs7, Rims3, Ripor2, Rph3al, Rpl9-ps4,
Runx1, Runx2, Sall3, Sat1, Cd36, Scd1, Selenop, Sema3b, Sft2d2, Sgk1, Spp1, Shc4, Shfl, Sik1, Slc16a6, Slc17a7, Slc38a3, Slc39a12, Slc4a4, Slc6a11, Slc7a11, Slc7a5, Slc7a8, Slit1, Sntb1,
Sod3, Spint2, Spock2, Spry1, Stab1, Stom, Susd4, Syt7, Tafa2, Me1, Tecta, Tesc, Tfcp2l1, Tmem132b, Tmem151a, Tmem229a, Tmem50b, Tnfaip2, Tns2, Trim66, Trim9, Tspan5, Xpr1, Zdbf2, Zdhhc2

Down-regulated or lower (250):
Pitrm1 Uty Nfatc4 Angpt1 Ncapd2 Draxin Klhl35 Aurka Pes1 Sgo1 Fbxo5 Nudt5 Skida1 Slco1a4 Egfl6 Atm Selenbp1 Tmpo Fgfr4 Gpsm2 Rtkn Mfap4 Btbd17 Cip2a Tfdp2
Cecr2 Ncaph Cfap100 Dbf4 Mcm2 Shcbp1 Tacc3 Tns3 Cdk2 Neurog1 Ass1 Clspn Cpap Gldc S100b Pvalb Gtse1 Parp1 Rlbp1 Ddr2 Gucy1a1 Abi3bp Tcf3 Pif1 Pdzrn3
Cdk4 Rif1 Ngdn Efhd1 Kdm5d Cdca7l Vim Kif23 Mbtd1 Rcn3 Eif2s3y Supt16 Kirrel2 Rbm3 Pask Prkd3 Iqgap3 Cdca2 Nedd1 Lhx5 Kif15 Aqp4 Dnmt1 Smc2 Gsap
Ttf2 Tppp3 Adarb2 Ttll4 Atad2 Cenpe Foxm1 Dtna Rbl1 Cep55 Kif14 Cxcr4 Rnaset2b Nphs1 Tk1 Rnd2 Cdc25c Gamt Cep192 Nek6 Melk Prox1 Gpr37l1 S100a16 Appl2
Birc5 Pimreg Sstr2 Acyp2 Hey1 Pgm5 Cnn3 Cks2 Nup188 Ticrr Slitrk6 Esco2 Zcwpw1 H2az2 Pdlim3 Topbp1 Rbbp8 Uhrf1 Phgdh Srpk3 Ddx3y Plekho2 Rtkn2 Ccnb1 Gli2
Cdc20 Ccna2 Cpne2 Tyms Prdm13 Adk Smc4 Cenpa Lbx1 Aurkb Trub2 Gli1 Cdca5 Mcm4 Nhlh2 Mcm6 Ctso Kif2c Spidr Gnb4 Chaf1a Kif11 C1ql1 Prc1 Phf21b
Dek Mki67 Rai14 Pcna Dmrta1 1110002E22Rik Gpr17 Scube2 Kif4 Cntn1 Slc29a1 Tpx2 Bub1 Serpine2 Col23a1 Col2a1 Kifc1 Zeb2 Pdgfc Mis18bp1 Rfx4 Nde1 Nasp Haspin Itga7
Adamts14 Ntng2 Cdk5rap2 Cdca7 Dhfr Arhgap28 Tdp1 Ccnd1 Ect2 Nkain4 Ccbe1 Tcf12 Aspm Gm15703 Trp53 Gjc3 Espl1 Exo1 Kif22 Cdca3 Arhgef39 E130114P18Rik Nusap1 Cdca8 Tlx3
Gm14519 Kif20b Cdk1 Mdc1 Ncapg Pdgfra Kntc1 Ttk Fen1 Incenp Brca1 Eda Troap Pcdh20 Hmgcs2 Kif18b Nuf2 Insm1 Kit Bora Gm7129 Ckap2l Plxnb3 Kif20a Cyp2d22
Msn Tmem252 4921504E06Rik Vps37b Megf10 Gse1 Tspan15 Plk1 Cdc6 Top2a Racgap1 Bcas1 Pbk Bub1b Baz1a Lmnb1 Moxd1 Psrc1 Vcan Tead2 Adgrg6 Cald1 Sufu Ccnb2 Zic4

Study: GSE84098
